Organism: Homo sapiens
Source: Enrichr library L1000 Kinase and GPCR Perturbations
Set type: genes differentially expressed after knockdown, knockout, mutation or overexpression of the named gene
Resource: https://clue.io/

Up-regulated or higher (300):
AANAT, ABCD2, ACTL7A, ADGRV1, ADRA1A, AFDN, AFF3, AKIRIN2-AS1, ALX3, AMELX, ANKRD36BP2, ANP32CP, ARPIN, ASCL2, ASPHD1, ATP2B3, ATP6V1H, AVP, AVPR1A, AZGP1P1, BCL2L10, BMPR2, BRSK2, BTNL2, C22orf46P,
C2orf42, CACNA1G, CBX8, CCDC121, CD2BP2, CDADC1, CDC42EP2, CDH9, CDK5R2, CDY1, CEBPB, CFAP43, CFAP68, CHD2, CHRNA4, CHRNB4, CHRNE, CLCN2, CLDN11, CLK3, CNKSR2, CNNM1, COL19A1, CRYBA1, CRYBB3,
CTIF, CYP2R1, DAB1, DBT, DCLK2, DDAH2, DDR1-DT, DLGAP1, DLX4, DNAH3, DNAJC28, DRD3, E2F2, EMX1, ERC2-IT1, ETV3, EXOC7, FAM204A, FAM224A, FBXO4, FEZF2, FGF12, FKBPL, FRMD1, FSCN2,
FSTL4, GABPB1, GALK1, GAPDH, GATA2, GCM2, GDF11, GFRA3, GLI2, GLRA1, GLRX, GNAT1, GNAT2, GNGT1, GP5, GPR157, GPR161, GPR25, GPR32, GTPBP10, GUCY2C, H2AC15, H2BC11, H2BC3, H3C6,
H4C6, H4C7, HAND2, HCN2, HECW1, HERC2P3, HES2, HIGD1B, HIPK3, HOXB8, HOXD9, HS3ST3B1, HSF2BP, HSPB1, HTR1A, HTR5A, HUWE1, HYAL3, IFNA1, IFNA2, IL17A, IL22, IL26, IQSEC3, IRS4,
ITGA9, KCNH1, KCNH6, KCNJ4, KIAA1654, KIF25-AS1, KIR2DS4, KLHL25, KNL1, KRT37, KRTAP4-7, KRTAP9-9, L1CAM, LAMB4, LFNG, LINC01558, LOC100127886, LOC100130354, LOC100505960, LOC100507164, LOC1720, LOC51145, LOC57399, LOC730227, LPAL2,
LRRN2, LY6G6D, MAP2K7, MAPK8IP2, MARK2, MBTD1, MCF2L2, MCFD2, MECP2, MED25, MGC4859, MIP, MTMR7, MTRF1L, MUS81, MUSK, MYCN, MYCNOS, MYL9, MYO3A, MYO7B, MYT1L, NCOR2, NCS1, NDUFAF5,
NEU2, NKAIN1, NOL10, NPHP1, NPPC, NPVF, NTSR2, NXF2, OMP, OPRD1, OR10H2, OR2J2, OR2J3, OR3A2, OR7C1, OR7E87P, OSGIN2, OTOF, PAX7, PCDHA2, PCDHB3, PDE6B, PDE6C, PDE6H, PDE7B,
PFDN6, PKNOX1, PKP4, PLA2R1, PLEKHH3, POU6F2, PPARD, PPIAL4A, PPP1R37, PPP4R4, PRDM13, PRDM16, PRDM9, PRKAG2, PRO2964, PSG1, PSG7, PTGER3, PTMS, PTPN21, PURG, RAB30, RAB9BP1, RALA, RARS2,
RBPJL, RECQL5, RFPL1, RFX3, ROBO4, RPL7, RPS6, RRAGA, RRN3P1, RYR2, SEMA4F, SH2D3C, SHANK1, SHISAL1, SIGLEC8, SIRT4, SLC10A3, SLC4A10, SLC4A5, SLC67A1-AS, SNTG2, SNX29P2, SP3P, SPATA31F2P, SPO11,
SPRYD7, SRF, ST20, ST8SIA3, STK3, TAFAZZIN, TAOK2, TAPT1, TAS2R7, TAS2R8, TBC1D2B, TBX1, TCL6, THPO, TLL1, TLX2, TMSB10, TNNI3K, TNXB, TPM1, TRBC2, TRPC5, UEVLD, URB1, VENTXP1,
VHL, VPS11, VPS53, YIPF4, YWHAH-AS1, YY2, ZNF135, ZNF174, ZNF205-AS1, ZNF214, ZNF254, ZNF324, ZNF355P, ZNF407, ZNF460, ZNF471, ZNF549, ZNF674, ZNF749, ZNF771, ZNF79, ZNF80, ZNF81, ZNHIT2, ZPR1P1

Down-regulated or lower (300):
USP18, LINC00474, FANCA, AQP7, AOC4P, ADAM20, OXCT2, GPBP1L1, LMTK2, SLC5A4, DPY19L1P1, INCENP, EFCAB11, CFAP410, CCT8L2, COLQ, MKI67, DCAF17, F2RL3, DNAJC11, PPFIBP2, TMEM238L, XRCC3, RADX, COX10,
RPS27A, S100A5, CCDC57, PLAAT2, MSH4, HMGB1, FOXL1, TRBV10-2, NR6A1, SLC16A3, PHF7, UBE2C, RHBDD3, TNPO3, RNF31, MLL4, ZNF142, GDAP2, IFT122, TEDAR, SPTB, UQCR10, OCLM, PARP1, NCAPH,
SNX29, OPRL1, TRAV8-3, KIF2C, ANKMY1, ABCC3, RREB1, EXOG, NAGLU, GIPR, GTF2A1, RBM26, NUP214, EFCAB6, GSN-AS1, PGK2, OR10C1, RHAG, LMO1, ERI2, FLOT2, CCNB2, CENPO, THOC1, ELL,
UGGT1, LARS2, CYREN, UBA2, ZMYND10, SFI1, ICMT, RPS20, LIG3, BRCA1, ABCD4, POU6F1, SLC6A11, IGHG1, SPP2, PHF8, MYF6, CEP135, ERAL1, ACAD10, HNRNPD, ARIH2, PDHA2, RPN1, CDK10,
PKD2L1, MYH15, RPL23AP53, ZCCHC4, NRF1, CSNK1G2, N4BP3, PDIA4, TCOF1, CCDC30, CRAT, FZR1, MOSPD3, TRIM17, ABCC8, NUDT7, GTSE1, MRM1, RRP8, ELAC2, TNFRSF1A, KDM4C, KCNA10, MRPL19, FBXO24,
CRYBB2P1, DYRK1A, STK11, LIMK1, NOL12, OR2B6, PISD, CCIN, WDR59, LOC440792, TULP1, SHPK, EZH2, PIGC, RAD54L, UBQLN3, TEX13A, GMCL1, ACTL7B, HSPA5, HAUS5, SMO, NEK2, RPGRIP1, PRPS1L1,
DKFZP434A062, FRS3, CUTC, KLK15, BTBD7, TIMP1, PRY, C2CD5, KAZALD1, TUBB7P, MTOR, STIL, SPAG5, KIF4A, TIMELESS, FXYD6, FBP2, NCAPH2, PSMD11, LCAT, ZNF507, CHMP4A, NUP188, LINC00574, GPR107,
TAAR2, MELK, PRKCD, KLHL22, KIF20B, AGO1, THTPA, DNAI1, ITFG2, ENTPD2, CCDC134, G6PD, ZNF783, TRMT61A, GNA11, CLOCK, CDH22, CCNA2, CNOT9, PLCH1, BAG5, AMN, SUPT5H, MTSS2, TTC38,
SGSH, ARMH3, NCLN, MYO7A, WDHD1, LOC80054, ENOX2, ZNF35, NOL6, SUZ12, GGA1, LRAT, PHB2, KSR1, CACTIN, OR5I1, ATF6B, GOSR1, TBX19, BTK, SLC24A1, ERCC6L, CEP72, BTG4, TNFRSF10C,
KIF22, CDCA8, PPY2P, TSNAXIP1, MADCAM1, ZNF212, ZNF215, TROAP, CACNB1, NFX1, MYBPC3, LAT2, TOP2A, STUB1, TAF5, CYP2F1, SMARCB1, TYMS, RANGAP1, C1QBP, KRT38, DCAF15, BUB1, NME1, KLF12,
KDM4D, SMC4, SDHB, FGF22, CHRNA10, NSD1, RPS4Y1, TOP3A, LYZL6, HMGN2, SAMD14, CDKL2, DNAH9, SSBP1, SYNRG, PIGL, SMCHD1, HJURP, POU3F2, ATP4B, RPS15, PRM1, WDR62, CCDC15, GRM1,
TAS2R4, ZNF384, LMF2, ACADS, CENPF, RCC1L, PPP1R2C, CPLANE2, GOLGA1, ACRV1, MKS1, LPAR4, TXNRD2, SUPT16H, CEP15, IGLV6-57, QPCTL, KRT35, PLK4, CHMP1A, SPACA1, TAAR3P, ZIC4, PRKACG, DNAI2

Gene list: PRKCD knockdown 96h A549
